Organism: Homo sapiens
Source: Harmonizome dataset Tahoe Therapeutics Tahoe 100M Perturbation Atlas
Set type: drug perturbation
Association: gene-drug perturbation associations by differential expression of gene following drug perturbation
Measurement: gene expression by RNA-seq

Increased expression (100):
- GAPDH (glyceraldehyde-3-phosphate dehydrogenase)
- VIM (vimentin)
- IGFBP3 (insulin like growth factor binding protein 3)
- HSP90AA1 (heat shock protein 90 alpha family class A member 1)
- FTL (ferritin light chain)
- HSPD1 (heat shock protein family D (Hsp60) member 1)
- RPS6 (ribosomal protein S6)
- HERC4 (HECT and RLD domain containing E3 ubiquitin protein ligase 4)
- RPLP0 (ribosomal protein lateral stalk subunit P0)
- CYP1B1 (cytochrome P450 family 1 subfamily B member 1)
- LDHA (lactate dehydrogenase A)
- PABPC1 (poly(A) binding protein cytoplasmic 1)
- ATP2B1 (ATPase plasma membrane Ca2+ transporting 1)
- RACK1 (receptor for activated C kinase 1)
- SH3KBP1 (SH3 domain containing kinase binding protein 1)
- LOC102724023 (glutamine amidotransferase class 1 domain containing 3B)
- PGK1 (phosphoglycerate kinase 1)
- NAP1L1 (nucleosome assembly protein 1 like 1)
- FN1 (fibronectin 1)
- S100A10 (S100 calcium binding protein A10)
- KTN1 (kinectin 1)
- RPL11 (ribosomal protein L11)
- MAP7 (microtubule associated protein 7)
- HSP90B1 (heat shock protein 90 beta family member 1)
- HNRNPA1 (heterogeneous nuclear ribonucleoprotein A1)
- P3H2 (prolyl 3-hydroxylase 2)
- RPL7A (ribosomal protein L7a)
- EIF1 (eukaryotic translation initiation factor 1)
- PTMA (prothymosin alpha)
- PRRC2C (proline rich coiled-coil 2C)
- ASTN2 (astrotactin 2)
- S100A6 (S100 calcium binding protein A6)
- RPLP1 (ribosomal protein lateral stalk subunit P1)
- ESYT2 (extended synaptotagmin 2)
- SLC44A1 (solute carrier family 44 member 1)
- RPS4X (ribosomal protein S4 X-linked)
- ABL2 (ABL proto-oncogene 2, non-receptor tyrosine kinase)
- KRT19 (keratin 19)
- LRRFIP1 (LRR binding FLII interacting protein 1)
- KPNB1 (karyopherin subunit beta 1)
- RPL34 (ribosomal protein L34)
- RPL30 (ribosomal protein L30)
- ANXA2 (annexin A2)
- SQSTM1 (sequestosome 1)
- FMNL2 (formin like 2)
- RPL12 (ribosomal protein L12)
- RPS8 (ribosomal protein S8)
- IARS1 (isoleucyl-tRNA synthetase 1)
- BASP1 (brain abundant membrane attached signal protein 1)
- RASSF8 (Ras association domain family member 8)
- CDH13 (cadherin 13)
- RPL39 (ribosomal protein L39)
- TXNIP (thioredoxin interacting protein)
- DPP10 (dipeptidyl peptidase like 10)
- NR3C1 (nuclear receptor subfamily 3 group C member 1)
- CLIP1 (CAP-Gly domain containing linker protein 1)
- TPI1 (triosephosphate isomerase 1)
- PFN1 (profilin 1)
- SERBP1 (SERPINE1 mRNA binding protein 1)
- GBE1 (1,4-alpha-glucan branching enzyme 1)
- STC1 (stanniocalcin 1)
- RPL10A (ribosomal protein L10a)
- NACA (nascent polypeptide associated complex subunit alpha)
- LRPPRC (leucine rich pentatricopeptide repeat containing)
- FTH1 (ferritin heavy chain 1)
- PA2G4 (proliferation-associated 2G4)
- AGTPBP1 (ATP/GTP binding carboxypeptidase 1)
- LMNA (lamin A/C)
- DSTN (destrin, actin depolymerizing factor)
- HSPA9 (heat shock protein family A (Hsp70) member 9)
- PNRC1 (proline rich nuclear receptor coactivator 1)
- BNIP3 (BCL2 interacting protein 3)
- VDAC1 (voltage dependent anion channel 1)
- WARS1 (tryptophanyl-tRNA synthetase 1)
- AKAP13 (A-kinase anchoring protein 13)
- SMAD2 (SMAD family member 2)
- RPL21 (ribosomal protein L21)
- PITPNC1 (phosphatidylinositol transfer protein cytoplasmic 1)
- RPS5 (ribosomal protein S5)
- GOLGA4 (golgin A4)
- BZW1 (basic leucine zipper and W2 domains 1)
- ERC2 (ELKS/RAB6-interacting/CAST family member 2)
- RPS2 (ribosomal protein S2)
- SOX4 (SRY-box transcription factor 4)
- RPL35A (ribosomal protein L35a)
- DDIT4 (DNA damage inducible transcript 4)
- CA12 (carbonic anhydrase 12)
- INTS6 (integrator complex subunit 6)
- SERPINE2 (serpin family E member 2)
- KMT2C (lysine methyltransferase 2C)
- SLC25A6 (solute carrier family 25 member 6)
- IFIT3 (interferon induced protein with tetratricopeptide repeats 3)
- CEBPZ (CCAAT enhancer binding protein zeta)
- EEF1B2 (eukaryotic translation elongation factor 1 beta 2)
- GPC6 (glypican 6)
- PYGL (glycogen phosphorylase L)
- CD109 (CD109 molecule)
- RBM3 (RNA binding motif protein 3)
- YBX3 (Y-box binding protein 3)
- ESF1 (ESF1 nucleolar pre-rRNA processing protein)

Decreased expression (100):
- HSPA5 (heat shock protein family A (Hsp70) member 5)
- TM4SF1 (transmembrane 4 L six family member 1)
- GRAMD1B (GRAM domain containing 1B)
- TMSB10 (thymosin beta 10)
- RPS29 (ribosomal protein S29)
- PDE4D (phosphodiesterase 4D)
- MT2A (metallothionein 2A)
- EFNA5 (ephrin A5)
- RPL37A (ribosomal protein L37a)
- RPS27A (ribosomal protein S27a)
- CDH11 (cadherin 11)
- PCBP3 (poly(rC) binding protein 3)
- NEK7 (NIMA related kinase 7)
- ELL2 (elongation factor for RNA polymerase II 2)
- NRCAM (neuronal cell adhesion molecule)
- RPL36 (ribosomal protein L36)
- PDIA4 (protein disulfide isomerase family A member 4)
- HNRNPH1 (heterogeneous nuclear ribonucleoprotein H1)
- ASPH (aspartate beta-hydroxylase)
- VCL (vinculin)
- AHNAK (AHNAK nucleoprotein)
- TXNRD1 (thioredoxin reductase 1)
- NAMPT (nicotinamide phosphoribosyltransferase)
- SLC7A11 (solute carrier family 7 member 11)
- HNRNPA2B1 (heterogeneous nuclear ribonucleoprotein A2/B1)
- SLC38A2 (solute carrier family 38 member 2)
- OGA (O-GlcNAcase)
- ADGRD1 (adhesion G protein-coupled receptor D1)
- PSD3 (pleckstrin and Sec7 domain containing 3)
- ARL6IP1 (ARL6 interacting reticulophagy regulator 1)
- TFPI (tissue factor pathway inhibitor)
- NCOA7 (nuclear receptor coactivator 7)
- ASPM (assembly factor for spindle microtubules)
- CSGALNACT1 (chondroitin sulfate N-acetylgalactosaminyltransferase 1)
- AKR1C1 (aldo-keto reductase family 1 member C1)
- MAML3 (mastermind like transcriptional coactivator 3)
- SPARC (secreted protein acidic and cysteine rich)
- CRIM1 (cysteine rich transmembrane BMP regulator 1)
- STARD4 (StAR related lipid transfer domain containing 4)
- MCL1 (MCL1 apoptosis regulator, BCL2 family member)
- RPS17 (ribosomal protein S17)
- IL6 (interleukin 6)
- MDM2 (MDM2 proto-oncogene)
- NT5C2 (5'-nucleotidase, cytosolic II)
- CCDC68 (coiled-coil domain containing 68)
- DDX5 (DEAD-box helicase 5)
- TOP2A (DNA topoisomerase II alpha)
- LIMCH1 (LIM and calponin homology domains 1)
- ZFC3H1 (zinc finger C3H1-type containing)
- COL4A5 (collagen type IV alpha 5 chain)
- MAML2 (mastermind like transcriptional coactivator 2)
- RPLP2 (ribosomal protein lateral stalk subunit P2)
- RHOB (ras homolog family member B)
- ATP5MG (ATP synthase membrane subunit g)
- CENPF (centromere protein F)
- BCAR3 (BCAR3 adaptor protein, NSP family member)
- TGFBR1 (transforming growth factor beta receptor 1)
- RPS25 (ribosomal protein S25)
- HNRNPH3 (heterogeneous nuclear ribonucleoprotein H3)
- RPL38 (ribosomal protein L38)
- GPRC5A (G protein-coupled receptor class C group 5 member A)
- DDX3X (DEAD-box helicase 3 X-linked)
- SERPINE1 (serpin family E member 1)
- OSMR (oncostatin M receptor)
- ISG15 (ISG15 ubiquitin like modifier)
- SPOCK1 (SPARC (osteonectin), cwcv and kazal like domains proteoglycan 1)
- RTN1 (reticulon 1)
- SRPK2 (SRSF protein kinase 2)
- CD55 (CD55 molecule (Cromer blood group))
- ANKRD10 (ankyrin repeat domain 10)
- RHEB (Ras homolog, mTORC1 binding)
- RBM39 (RNA binding motif protein 39)
- ADIPOR1 (adiponectin receptor 1)
- UNC5D (unc-5 netrin receptor D)
- NALF1 (NALCN channel auxiliary factor 1)
- PRDX1 (peroxiredoxin 1)
- APP (amyloid beta precursor protein)
- WDR26 (WD repeat domain 26)
- VMP1 (vacuole membrane protein 1)
- SLC20A1 (solute carrier family 20 member 1)
- ADARB1 (adenosine deaminase RNA specific B1)
- GLIS3 (GLIS family zinc finger 3)
- HELZ (helicase with zinc finger)
- LUC7L3 (LUC7 like 3 pre-mRNA splicing factor)
- AKT3 (AKT serine/threonine kinase 3)
- MFSD12 (major facilitator superfamily domain containing 12)
- EVA1C (eva-1 homolog C)
- PDE3A (phosphodiesterase 3A)
- FLNB (filamin B)
- RBM33 (RNA binding motif protein 33)
- PRKACB (protein kinase cAMP-activated catalytic subunit beta)
- SMURF2 (SMAD specific E3 ubiquitin protein ligase 2)
- GDA (guanine deaminase)
- KIF14 (kinesin family member 14)
- CTNNA1 (catenin alpha 1)
- RPS21 (ribosomal protein S21)
- CCND1 (cyclin D1)
- CALM2 (calmodulin 2)
- BRWD3 (bromodomain and WD repeat domain containing 3)
- NDUFV2 (NADH:ubiquinone oxidoreductase core subunit V2)

Gene set: LY-2584702 (tosylate salt)_NCI-H460
LY-2584702 (tosylate salt) perturbation in NCI-H460 cell line (Tahoe Therapeutics)
